Experiment: MYC KD HUMAN GSE57538 CREEDSID GENE 1753 DOWN
Species: Homo sapiens
Database: ChEA3 benchmark signatures
Content: genes that go down after a single transcription factor is knocked out, knocked down or overexpressed (GEO study)

Genes (309):
PAXIP1-DT, CTH, APCDD1, ADH1B, HLA-DMA, SYNE3, PCSK9, HP, AMPH, TXLNG, DHCR24, AQP7, TRIP13, AGT, PLPPR4, ACSF2, RUBCNL, ADIRF, IMP4, CHI3L2, MAOA, BMPER, TM7SF2, MCTP1, DDX20,
MCUR1, ALKBH2, MARCHF2, PPL, HADH, THEMIS2, SMOC1, GAS2L3, ELOVL3, TPST2, BABAM2, ENC1, LRRN4CL, THRSP, GUF1, PLAAT5, DDIT4L, SNHG3, RBP4, FKBP14, POLR1E, WDR12, ZBED3-AS1, CA3, CD320,
CD36, H2AC11, HSD11B1, GPI, ATP2B1-AS1, KCTD12, RRM2, ANKRD46, MRAP, HAS2, SEMA3G, TLL2, MAP2K3, LAMB3, PRXL2A, CHI3L1, ZNF436, PTTG1, MED8, UFSP1, PNPLA3, ACACB, FABP3, DCXR, PLIN4,
CDO1, SDC1, PRKAR2B, FJX1, GNL3, KBTBD11, TMEM35A, GSEC, MRAS, COL21A1, PLAAT3, AOX1, GHR, RAC3, H2BC21, LEP, CITED1, ILF3-DT, MX2, HTR2A, SLC18B1, GPD1L, DYNLT1, CEP192, HS3ST2,
INHBB, ST6GALNAC3, FABP4, PTER, OXCT1, G0S2, NMB, PFKM, ARCN1, PIK3C2B, RASD1, NDUFA8, AQP3, ENPP2, GPD1, SCD, ST6GALNAC5, COASY, ACVR1C, MRRF, PFKFB3, PALMD, ZBED3, RAB33A, RAB40B,
OSR1, FEN1, GLDN, DOCK11, SKP2, LBP, LINC01003, PLIN1, OMG, IGF1, ACSS2, GPAM, ITGA7, PC, SLC2A6, SINHCAFP2, CRYAB, CFD, LEPR, ACSM3, FGFBP2, SLC38A5, TPRG1, SMIM10, FMO1,
RPL23, RIMS2, EXOSC5, NANOS1, SLC19A3, CTPS1, NXT1, OPLAH, TMEM135, BANK1, MAFB, UAP1, AADAC, CRYBG1, RGL1, FABP5, RPL22L1, DEXI, ADAMTS3, HAVCR2, ITIH5, ACYP2, PLA2G4A, NOVA1, RETREG1,
DUSP6, TSHR, TMEM38B, BPHL, CILP, DLAT, VIT, CHCHD10, SLC25A1, ELOVL6, NEFH, HILPDA, CHAC2, VKORC1L1, DUSP4, VEGFD, DMKN, CES1, IGFBP5, CSTA, RDH5, SHMT1, CDKN2C, CYP19A1, KLB,
TMEM170B, SNHG8, GPBAR1, SNHG15, SERPINB2, CHST1, HIPK2, OLAH, NPR1, PANK1, CLCA2, ZNF117, LPP-AS2, LRRC8B, PREB, ACSL5, CA12, SFXN4, FRMD3, ARHGAP6, MLXIPL, PCK1, CPB1, BBOX1, USP18,
TRA, UCP2, SMIM15, FAM107B, ACAT2, RAB42, LGALS12, STEAP1, MTARC1, GPER1, LSS, CKMT2, TRHDE, AOC2, DPY19L3, PDLIM2, NOP2, KCND3, PAICS, CEBPA, CLMN, MRPL53, DGAT2, BZW2, DCLK1,
CLU, TMEM97, SLC2A10, MRGPRF, ZNF106, ADIPOQ, DHTKD1, PDE3B, SLC66A1LP, WDR3, TLCD4, ASS1, GRB14, FAM216A, GCOM1, C6, AIFM2, KIF7, OASL, MTURN, TSPAN13, PCOLCE2, ARSG, FADS1, PCLAF,
INSIG1, NR1H3, H2AC19, LPCAT1, IGFBP6, TRAM2-AS1, TPX2, UNG, GLIS3, SBSN, SOS1, LINC01094, ABCD2, QPRT, SUMF2, APPL1, LPL, CSNK2A1, EVI2A, AOC3, PDK4, NLRX1, NPR3, SDC2, SPOP,
CA2, CGREF1, FNDC4, ZNF485, PPP1R1A, LPIN1, ADGRD1, STAR, XPNPEP2
